Organism: Homo sapiens
Source: Enrichr library LINCS L1000 Chem Pert
Set type: genes differentially expressed after treatment with a drug or compound
Resource: https://clue.io/

Up-regulated or higher (105):
- UCHL1 (ubiquitin C-terminal hydrolase L1)
- CDC42 (cell division cycle 42)
- TUBA1A (tubulin alpha 1a)
- HSPA6 (heat shock protein family A (Hsp70) member 6)
- NLGN4X (neuroligin 4 X-linked)
- VLDLR (very low density lipoprotein receptor)
- GABARAPL1 (GABA type A receptor associated protein like 1)
- EFNB2 (ephrin B2)
- PFKM (phosphofructokinase, muscle)
- IFT57 (intraflagellar transport 57)
- RTN2 (reticulon 2)
- TSC22D2 (TSC22 domain family member 2)
- HMG20B (high mobility group 20B)
- AREG (amphiregulin)
- REEP1 (receptor accessory protein 1)
- BAMBI (BMP and activin membrane bound inhibitor)
- SC5D (sterol-C5-desaturase)
- STC1 (stanniocalcin 1)
- CLCN4 (Cl-/H+ antiporter 4)
- CDKN1A (cyclin dependent kinase inhibitor 1A)
- COL6A3 (collagen type VI alpha 3 chain)
- BHLHE41 (basic helix-loop-helix family member e41)
- OLFM1 (olfactomedin 1)
- COTL1 (coactosin like F-actin binding protein 1)
- H2AC6 (H2A clustered histone 6)
- TFF1 (trefoil factor 1)
- CCND2 (cyclin D2)
- PTN (pleiotrophin)
- FABP4 (fatty acid binding protein 4)
- PCSK1N (proprotein convertase subtilisin/kexin type 1 inhibitor)
- DUSP6 (dual specificity phosphatase 6)
- XIST (X inactive specific transcript)
- MLF1 (myeloid leukemia factor 1)
- FHL1 (four and a half LIM domains 1)
- AMIGO2 (adhesion molecule with Ig like domain 2)
- PPARD (peroxisome proliferator activated receptor delta)
- NEFH (neurofilament heavy chain)
- G0S2 (G0/G1 switch 2)
- AKAP8L (A-kinase anchoring protein 8 like)
- SCPEP1 (serine carboxypeptidase 1)
- ARMCX2 (armadillo repeat containing X-linked 2)
- RRAD (RRAD, Ras related glycolysis inhibitor and calcium channel regulator)
- ABCG1 (ATP binding cassette subfamily G member 1)
- CRISPLD2 (cysteine rich secretory protein LCCL domain containing 2)
- SLC2A3 (solute carrier family 2 member 3)
- CHAC1 (ChaC glutathione specific gamma-glutamylcyclotransferase 1)
- RARRES1 (retinoic acid receptor responder 1)
- SFRP4 (secreted frizzled related protein 4)
- LIPA (lipase A, lysosomal acid type)
- TCEA2 (transcription elongation factor A2)
- PEG3 (paternally expressed 3)
- LRP10 (LDL receptor related protein 10)
- PALLD (palladin, cytoskeletal associated protein)
- ALDOC (aldolase, fructose-bisphosphate C)
- MMP7 (matrix metallopeptidase 7)
- RBP1 (retinol binding protein 1)
- ZMAT3 (zinc finger matrin-type 3)
- SULF1 (sulfatase 1)
- DKK3 (dickkopf Wnt signaling pathway inhibitor 3)
- CREM (cAMP responsive element modulator)
- TUBB2B (tubulin beta 2B class IIb)
- LBH (LBH regulator of Wnt signaling pathway)
- RPS6KA1 (ribosomal protein S6 kinase A1)
- COL3A1 (collagen type III alpha 1 chain)
- TWF2 (twinfilin actin binding protein 2)
- OPHN1 (oligophrenin 1)
- YPEL5 (yippee like 5)
- FOXO4 (forkhead box O4)
- SOX9 (SRY-box transcription factor 9)
- ARHGEF3 (Rho guanine nucleotide exchange factor 3)
- GALC (galactosylceramidase)
- ZCCHC24 (zinc finger CCHC-type containing 24)
- LGMN (legumain)
- KIF3C (kinesin family member 3C)
- TMPRSS2 (transmembrane serine protease 2)
- MLLT11 (MLLT11 transcription factor 7 cofactor)
- RAB31 (RAB31, member RAS oncogene family)
- SLC39A6 (solute carrier family 39 member 6)
- ARL4C (ARF like GTPase 4C)
- FZD7 (frizzled class receptor 7)
- STXBP1 (syntaxin binding protein 1)
- SYT1 (synaptotagmin 1)
- H2BC12 (H2B clustered histone 12)
- OLFM4 (olfactomedin 4)
- COL1A1 (collagen type I alpha 1 chain)
- PSPH (phosphoserine phosphatase)
- PRKAG2 (protein kinase AMP-activated non-catalytic subunit gamma 2)
- GALNT7 (polypeptide N-acetylgalactosaminyltransferase 7)
- RGS5 (regulator of G protein signaling 5)
- VIM (vimentin)
- ATP9A (ATPase phospholipid transporting 9A)
- COL1A2 (collagen type I alpha 2 chain)
- GATA6 (GATA binding protein 6)
- PMEPA1 (prostate transmembrane protein, androgen induced 1)
- COLEC12 (collectin subfamily member 12)
- ID2 (inhibitor of DNA binding 2)
- ZSCAN18 (zinc finger and SCAN domain containing 18)
- ICAM1 (intercellular adhesion molecule 1)
- AKR1C3 (aldo-keto reductase family 1 member C3)
- WLS (Wnt ligand secretion mediator)
- CRELD2 (CRELD disulfide isomerase 2)
- CHST15 (carbohydrate sulfotransferase 15)
- CSRP2 (cysteine and glycine rich protein 2)
- CAV2 (caveolin 2)
- CYP1B1 (cytochrome P450 family 1 subfamily B member 1)

Down-regulated or lower (74):
- ABCC6 (ATP binding cassette subfamily C member 6)
- ADI1 (acireductone dioxygenase 1)
- AKT1 (AKT serine/threonine kinase 1)
- ALDH5A1 (aldehyde dehydrogenase 5 family member A1)
- ANPEP (alanyl aminopeptidase, membrane)
- ARL6IP1 (ARL6 interacting reticulophagy regulator 1)
- C2CD5 (C2 calcium dependent domain containing 5)
- CA12 (carbonic anhydrase 12)
- CCNA2 (cyclin A2)
- CDK1 (cyclin dependent kinase 1)
- COBLL1 (cordon-bleu WH2 repeat protein like 1)
- COL4A2 (collagen type IV alpha 2 chain)
- COX5B (cytochrome c oxidase subunit 5B)
- CRIP1 (cysteine rich protein 1)
- CSNK1A1 (casein kinase 1 alpha 1)
- CSTA (cystatin A)
- CTSH (cathepsin H)
- CYP3A5 (cytochrome P450 family 3 subfamily A member 5)
- CYP4B1 (cytochrome P450 family 4 subfamily B member 1)
- DCK (deoxycytidine kinase)
- DDX3Y (DEAD-box helicase 3 Y-linked)
- DKK1 (dickkopf Wnt signaling pathway inhibitor 1)
- DPT (dermatopontin)
- DSG1 (desmoglein 1)
- EIF1AY (eukaryotic translation initiation factor 1A Y-linked)
- ERBB2 (erb-b2 receptor tyrosine kinase 2)
- FCER1A (Fc epsilon receptor Ia)
- FGFR2 (fibroblast growth factor receptor 2)
- FGFR3 (fibroblast growth factor receptor 3)
- FMO5 (flavin containing dimethylaniline monoxygenase 5)
- GLOD4 (glyoxalase domain containing 4)
- GRWD1 (glutamate rich WD repeat containing 1)
- HEATR1 (HEAT repeat containing 1)
- HMGA2 (high mobility group AT-hook 2)
- HMGB3 (high mobility group box 3)
- HOPX (HOP homeobox)
- HPGD (15-hydroxyprostaglandin dehydrogenase)
- HSPA14 (heat shock protein family A (Hsp70) member 14)
- IGFBP2 (insulin like growth factor binding protein 2)
- IGHM (immunoglobulin heavy constant mu)
- KDM5D (lysine demethylase 5D)
- KRT1 (keratin 1)
- KRT15 (keratin 15)
- NOL3 (nucleolar protein 3)
- NPRL2 (NPR2 like, GATOR1 complex subunit)
- NSD2 (nuclear receptor binding SET domain protein 2)
- PCLAF (PCNA clamp associated factor)
- PLK1 (polo like kinase 1)
- POLE2 (DNA polymerase epsilon 2, accessory subunit)
- PPIC (peptidylprolyl isomerase C)
- PPIF (peptidylprolyl isomerase F)
- PRC1 (protein regulator of cytokinesis 1)
- PUF60 (poly(U) binding splicing factor 60)
- PXMP2 (peroxisomal membrane protein 2)
- RPS4Y1 (ribosomal protein S4 Y-linked 1)
- S100A12 (S100 calcium binding protein A12)
- S100A8 (S100 calcium binding protein A8)
- S100A9 (S100 calcium binding protein A9)
- SCEL (sciellin)
- SEPHS1 (selenophosphate synthetase 1)
- SLC16A7 (solute carrier family 16 member 7)
- SLC27A2 (solute carrier family 27 member 2)
- SUV39H1 (SUV39H1 histone lysine methyltransferase)
- SYNCRIP (synaptotagmin binding cytoplasmic RNA interacting protein)
- TACC3 (transforming acidic coiled-coil containing protein 3)
- TLCD3A (TLC domain containing 3A)
- TP53 (tumor protein p53)
- TYMS (thymidylate synthetase)
- TYRP1 (tyrosinase related protein 1)
- UBE2C (ubiquitin conjugating enzyme E2 C)
- VCAN (versican)
- YWHAE (tyrosine 3-monooxygenase/tryptophan 5-monooxygenase activation protein epsilon)
- ZBTB16 (zinc finger and BTB domain containing 16)
- ZBTB18 (zinc finger and BTB domain containing 18)

Gene set: LJP008 HEPG2 24H-entinostat-3.33
